Organism: Homo sapiens
Source: Enrichr library Disease Perturbations from GEO
Set type: genes differentially expressed in disease samples or models against controls
Resource: http://www.ncbi.nlm.nih.gov/geo/

Up-regulated or higher (261):
MTCH1, RPL3, GOLGA8H, CCNDBP1, NLRC5, KLRB1, ACSL1, IL7R, PLAAT4, RPS20, SGK1, RPLP0P6, ZFP36, GZMA, FTH1, EIF1, PGGHG, RPL9, MBP, NFIL3, DDX5, RPS17, FGFBP2, RHOA, IER2,
C12orf57, EIF3H, CST7, SF3B1, TRBC1, BCL11B, ARMCX6, TUBB1, CD3G, NKG7, CD2, MMD, SOD1, EIF3K, LDHB, SRSF5, GLUL, ITM2A, GZMH, ACTG1, HBB, RESF1, NXF1, NOSIP, MT-CO1,
ORM1, RPL11, RPL39, MALAT1, SRSF7, GLYR1, UBASH3A, SSR4, SPON2, ITK, CCR7, FCER1G, ATP5MG, RNF13, CDC25B, CXCL8, PRKCH, SPNS1, ICAM2, G0S2, C1orf162, MMADHC, RPL8, H4C3, TOMM7,
DDIT4, CD247, CEBPB, RPL17, C4BPA, RPS29, RPL13A, USP10, GIMAP5, MT-ND2, TXNIP, CCL4, CD14, TREM1, DUSP2, LCK, LEPROTL1, SNURF, PTMAP5, C14orf119, CCNL1, GYPC, RPS5, FOS, SAT1,
DENND2D, KLRF1, COX6C, CX3CR1, RPS6, RPS8, EGR3, RPL23A, TPST2, RPS2, EEF1A1P9, RPS4Y1, PRELID1, SRSF2, RGS2, RPS15A, PPIL3, RPS4X, CD93, CXCL1, AHSA1, COPS3, PNRC1, RPL27, TARP,
NOP53, EIF3E, EEF1B2, GPX4, PPBP, RPL19, HLA-DMA, NFKBIZ, OCIAD2, UXT, SNRPD3, HSPA6, NACA, RPL14, PILRB, EPB41L4A-AS1, OST4, PF4, EBPL, H3P6, STAT3, ST13, TRAC, TRMT112, KCNJ15,
NPC2, PSMA7, SMDT1, ABLIM1, HMGB1, HLA-C, HLA-E, STARD3NL, PIP4K2A, MT-ND3, PRF1, SNRPD2, ARL4C, IRS2, SLC25A5, NEAT1, TMEM164, CD69, RPL29, MS4A7, SOD2, ALOX5AP, HIF1A, ID2, MT-CO2,
CD27, NSA2, LDLRAP1, H2AC19, SNHG1, HINT1, GZMB, EVL, KLF2, BTG1, RPS13, LPCAT1, RPS3A, PTPRC, NPM1, TPT1, MSL1, RAP1B, THRAP3, BTG2, CD3D, PSMB8, TRAJ17, IL2RB, JUNB,
ABHD17A, BCL2A1, SELENOK, TRABD2A, ZAP70, B2M, SS18L2, NAMPT, MRPS6, PFDN5, TCF7, EGR1, PTGS2, CD55, YWHAZ, CLEC2B, IL1B, H3-3B, SPCS2P4, RGS18, PPIA, STMN3, BTN3A2, ODC1, TSEN34,
KLRC1, UBB, PLAC8, CYP27A1, ATP2B1-AS1, HBA1, KLRK1, ZFAS1, MT-ND4, BEX3, GOLGA8B, CD48, COX4I1, SRGN, HSPA8, TMBIM4, PTMA, GAS5, SIGIRR, UBA52, CXCR4, ARHGAP45, SEC11A, PPA1, HMGN1,
DUSP1, SLC25A3, RPL38, CCL5, TRGC2, PABPC1, CHSY1, RPSA, TUBA4A, HMGN3, ARHGAP15

Down-regulated or lower (339):
ABCA7, ACTB, ACTN4, ADAP1, ADAR, ADGRE5, AGTRAP, ALDH2, ALDOA, ANKRD13A, ANPEP, ANXA1, ANXA2, AP2M1, APBB1IP, APLP2, APOBR, ARHGAP17, ARHGDIB, ARPC3, ARRB2, ATP5F1A, ATP5F1E, ATP5ME, ATP6V0C,
ATP6V0D1, ATP6V1B2, BAG6, BASP1, BLOC1S1, C5AR1, CABIN1, CALHM6, CAMKK2, CAP1, CAPNS1, CCR2, CD37, CD3E, CD74, CD79A, CD81, CDA, CFD, CFL1, CFP, CHCHD10, CIDEB, CKAP4, CLC,
CLEC12A, CLEC4E, CLIC1, CMTM2, CNN2, CNPY3, CORO1A, COTL1, COX6B1, COX8A, CPNE1, CPVL, CRIP1, CS, CSF3R, CSK, CSNK1D, CST3, CSTA, CTSD, CTSH, CTSW, CXCR1, CYAT1, CYFIP2,
DEFA3, DENND5A, DOK3, DPYSL2, DRAP1, DYSF, EEF2, EFHD2, EIF3CL, EMP3, ERP29, EVI2B, FCGRT, FCMR, FCN1, FGR, FLNA, FLOT2, FMNL1, FPR1, FRAT2, FTL, G6PD, GAPDH, GDI1,
GLT1D1, GMFG, GMIP, GNAI2, GNG5, GPR108, GPSM3, GRB2, GRN, GSTP1, HCK, HCLS1, HEBP2, HGS, HK3, HLA-A, HLA-DRA, HLA-DRB1, HLA-DRB3, HVCN1, ICAM3, IFI30, IFI6, IFIT1, IFIT2,
IFIT3, IFITM2, IFITM3, IGHG2, IGHG4, IGK, IGKC, IGKV1OR2-108, IGKV3D-15, IGL, IGLL3P, IGLV1-36, IL10RA, IL18RAP, IL2RG, IL32, IRF7, IRF9, ISCU, ISG15, ISG20, ITGA5, ITGAL, ITGB2, ITGB2-AS1,
ITM2B, JAML, JCHAIN, JUND, KPNB1, KRT23, LAMTOR4, LBH, LBR, LCP1, LGALS1, LGALS2, LGALS3, LGALS9, LIMD2, LINC01002, LOC100509703, LOC100510495, LRP10, LSP1, LTA4H, LTF, LY6E, LYL1, LYZ,
MAN2B1, MARCKSL1, MGRN1, MID1IP1, MLF2, MMP9, MNDA, MOB3A, MPEG1, MRFAP1, MS4A1, MSN, MSRB1, MX1, MX2, MYADM, MYD88, MYH9, MYL12B, MYO1F, NCF1, NCF1C, NCF2, NCF4, NDUFA1,
NDUFA13, NDUFA3, NDUFB1, NFE2, NFKBIA, NHERF1, NINJ1, NQO2, NRGN, NUCB1, OS9, P2RY13, PABPC3, PECAM1, PET100, PFN1, PGAM1, PGLYRP1, PI3, PKM, PLBD1, PLEKHO2, PLP2, PLXNB2, POLR2E,
PPP1CA, PPP1R18, PRAM1, PRKCD, PRKCSH, PRPF8, PRSS33, PSMB10, PSMB3, PSMB9, PSME2, PTP4A2, PTPN6, PTTG1IP, PYCARD, R3HDM4, RAB1B, RAB31, RAB5C, RAB8A, RAC2, RASSF2, RBP7, RCSD1, RHOG,
RILPL2, RNASE2, RNASEK, RNASET2, RNF19B, RNF24, RPL28, RPL30, RPL34, RPL35, RPL36, RPL36A, RPL6, RPS15, RPS26, RPS6KA1, RSAD2, RTN3, S100A10, S100A11, S100A12, S100A4, S100A6, S100A9, S100P,
SASH3, SECTM1, SELL, SELPLG, SEMA4B, SERINC1, SERPINA1, SH3BGRL3, SHISA5, SHKBP1, SIGLEC10, SIGLEC5, SIPA1, SLA, SLC7A7, SMAP2, SNRPG, SPATA20, SPI1, SRXN1, STAT6, STXBP2, TAGLN2, TALDO1, TAPBP,
TCIRG1, TCL1A, TFEB, TGFB1, THEMIS2, TIMP2, TLE5, TLNRD1, TLR2, TMEM176A, TMEM176B, TMEM258, TMSB10, TMSB4X, TNFAIP2, TNFRSF1A, TNFRSF1B, TNIP1, TPP1, TRANK1, TRAPPC1, TSPO, TUBA1A, TXNDC5, TYK2,
TYROBP, UBA1, UBL5, UCP2, VCAN, VIM, VOPP1, VSIR, WAS, WBP2, XPO6, ZNF385A, ZNF467, ZYX

Set: autism spectrum disorder DOID-0060041 human GSE25507 sample 1028
Study: GSE25507
